Rofecoxib-775 mg/kg in Corn Oil-Rat-Liver-5d
Rattus norvegicus, Enrichr library DrugMatrix

Set type: genes differentially expressed in rat or human cells and tissues after a compound
Resource: https://ntp.niehs.nih.gov/drugmatrix/

Up-regulated or higher (282):
A2m Acad8 Acadvl Acox2 Aif1 Aifm1 Akr1d1 Anapc11 Aph1a Apoa1 Apoa2 Arf5 Arl1 Asgr1 Asgr2 Asic4 Asns Atp5f1d Babam1 Bcas2 Bnip3l Bri3 C13h1orf115 C1qa C1qb
C1qc C1s C2 C3 C4bpa C5h1orf210 C5h1orf50 Ccl2 Ccl6 Ccs Cd302 Cd53 Cd63 Cd74 CES5 Cfi Churc1 Clec4a3 Clec4f Clic2 Clu Cnot8 Cnpy3 Col18a1 Copb2
Cope Copz1 Cox7a2l Cp Cpb2 Cpn1 Cpt1a Creg1 Cstb Ctsd Ctss Ctsz Cuta Cxcl1 Cxcl12 Cyp1a2 Cyp2a2 Cyp2c6 Cyp3a18 Cyp3a23-3a1 Dexi Dnajc3 Dph3 Dram2 Dynll1
Eef1b2 Egln1 Lbp Eif4a1 Emc3 Erlin1 Erp29 Etf1 Exosc4 F10 Fabp7 Fahd2a Fbxw5 Fcgr3a Fgb Fkbp11 Fkbp1a Fth1 Fuca1 Furin Fxyd2 G0s2 Gabarap Gc Gdi2
Gemin6 Gmppa Gne Gngt2 Gpnmb Grpel1 Gsap Gsta2 Guk1 Hacl1 Hadhb Havcr1 Hck Herpud1 Higd2a Hmox1 Hpn Hsd17b10 Hsd17b2 HSD3B Hspa5 Hspa8 Iah1 Il1b Irf1
Isoc2b Isyna1 Itih3 Itih4 Jak3 Khk Klkb1 Lamp2 Lamtor1 Lamtor2 Lamtor4 Lars1 Lcat Lcn2 Lgals3 LOC100910973 LOC498277 Lrpap1 Lsr Lyz2 Manf Masp2 Mat1a Mbl1 Mfge8
Mgat2 Mgat4b Mrpl53 Mst1 Mtarc1 Myd88 Naxd Ninj1 Nipsnap1 Nme2 Npc2 Nr1h3 Nupr1 Oaf Orm1 Osgin1 P4hb Park7 Pbld1 Pck2 Pcolce Pdia3 Pdia4 Pfkfb1 Pgrmc1
Plac8 Plekhb1 Plpp2 Pnrc2 Pold4 Ppcs Ppm1a Prdx4 Prkd3 Proc Prxl2b Psmb10 Psmb3 Psmb7 Psmb9 Psmd4 Psme2 Psph Rab5if Rapgef4 Rbm25l1 Rbm8a Rcl1 Rdh5 Rdh7
Rnaset2 Rnd2 Rnf130 Rnf139 Rnls Rpl10a Rpl39 Rps10 Rps11 Rps20 Rpsa RT1-Da RT1-DMb S100a9 Sar1b Sc5d Scarb1 Scp2 Sdc2 Sdf2l1 Sdf4 Sec11a Sec11c Sec22b Selenof
Serf2 Serpina10 Serpina11 Serpina3m Serpina3n Serpina7 Serping1 Sigmar1 Slc25a10 Slc27a2 Slc38a3 Slc3a2 Slc7a7 Slpi Smim14 Smpd1 Sod2 Spcs3 Ssr2 Stap2 Stard10 SULT1C1 Sult1e1 Swi5 Taldo1
Tarbp2 Tbca Timm13 Timm8a1 Tm4sf4 Tmbim6 Tmed2 Tmem176a Tmem205 Tmem223 Tmem256 Tmt1a Tnfrsf9 Tor1a Tprg1l Tram1 Trappc6a Trir Txn1 Txndc12 Txnip Tyrobp Ubqln1 UGT1A6 Ugt2b15
Ung Vkorc1 Vps25 Vtn Xylb Yipf1 Ypel3

Down-regulated or lower (318):
Cbs, Ddx6, Asic3, Sult1a1, Cpa1, Isca2, Ugp2, Ibsp, Xpo7, Tmcc2, Zc3h15-ps3, Uqcrh, Psmc2, LOC120101643, Osbpl9, Crot, Aadac, Ca3, Ddc, Pgam1, Kynu, Pigr, Echdc2, Insig2, Gldc,
As3mt, Acsl4, Apoa5, Tmed7, Aadat, Rpl12, Acsl1, Irf2bpl, Acaa1b, Mgst1, Otc, Clpx, Alas2, Dhtkd1, Lman1, Nrbp2, Cyp2c11, Mgat3, Glul, Fads2, Ftcd, Sod1, Papss2, Mrpl28, Tsku,
Cyp2e1, Phb2, Acly, Wbp1l, Znrf1, Gbe1, Smad5, Apcs, Msl2, Apoc1, Btg2, Tubb4b, Katnbl1, Son, Ppp4r3a, Cox5a, Cxxc5, Diaph1, Rida, Vegfa, Mif, Atp1b1, Prg2, Gda, Gstm1, Gsta3,
Ppa1, Ran, Esd, Fabp1, Gckr, Mag, Cyp7a1, Hexa, C17h6orf62-ps1, Dpys, Slc25a25, Sptbn1, Atp5f1a, Banf1, Ccdc47, Bckdhb, Ghdc, Med1, Hspe1, Peli1, RGD1561181, Dcxr, Tst, Hrg, Abcb11,
Selenop, Stac3, Mdh2, Atp5po, Bzw1, Fam120a, Gk, Canx, Cisd1, Pttg1ip, Dynlt3, Cpne3, Pah, Plpp3, Atp5mc2, Pgk1, Ppp1r3c, Hp, Bach1, Faap24, Cyb5a, Rps3a, Serpind1, Atf3, Urod,
Srsf11, Gamt, Mxd4, Id2, Rpl10, Pecr, Mlycd, Clta, Glod5, Ephx1, Rrp7a, Scn4a, Cdc42, Nlgn2, Ang, Pabir1, Adh1c, Apoe, Ldha, Tfrc, Vdac2, Sephs2, Psmg1, Calm2, Cyp2c22,
Gnmt, Gstt3, Tmem14c, Pkdcc, Tbce, Fyttd1, G6pc1, Atp5f1c, Helz2, Kcna2, Fasn, Uqcrc2, Cycs, Ethe1, Perp, Psmc1, Sert1, Ahcy, Adipor2, Hmga2, Fetub, Maob, Acadm, Kmo, Pmvk,
Pklr, Alcam, Mtarc2, Chst10, Snx3, Acadl, Rps6, Tars1, Trap1, Hadh, Prdx1, Adhfe1, Aldh6a1, Kmt2b, Slc10a1, Alb, Psma5, Stt3b, Urah, Dgat2, Marchf6, Rbp1, Pyroxd2, Atp5mc3, Hao2,
Vdac3, Tent2, Serpina3c, Tcp1, Cops4, Atp2b1, Sypl1, Decr1, Psme1, Gck, Pxmp2, Slc19a2, Sdhd, Avpr1a, Slc25a20, Akr1c14, Nsdhl, Capn15, Fads1, Slco2b1, Ces1c, Abcc2, Sdhb, LOC100125365, Lypla1,
Vmp1, Lipc, Prlr, Dapk1, Popdc2, Egfr, Adora3, Inhbe, Rps8, Srd5a1, Sumo3, Mmp2, Prodh2, Slc38a2, Lrp6, Dusp2, Myh9, Eif5, Tln2, Spp2, Cth, Notch2, Akr7a3, Acaa2, Ehhadh,
Pon1, Crem, Bcap31, Cmbl, Prodh1, Cdip1, Samm50, Rps15, Prph, Mrps5, Sult2a1, Pck1, Adi1, Rnase4, Gjb1, Plk2, C1qbp, C5l1, Pts, Phlda3, Sccpdh, Mrpl18, Ivns1abp, Slc39a8, Pnrc1,
Adtrp, Hectd1, Tacr1, Cops9, Eif4g2, Cyp51, Nrep, Comt, Ankrd13c, Itpa, Lamp1, Me1, C9, Rps17, Dpyd, Sds, Uso1, Vps51, Psma4, Ldhal1, Tsc22d1, Mfsd2a, Rarres2, Psmb4, Agxt2,
Mrps35, Fmo5, Rpl6, Acss2, Lage3, Nptxr, Baat, Acy1, Zfhx4, Sub1, Zdhhc16, Macroh2a1, Acox1, Cdo1, Map2k5, RGD1565157, Tat
